Organism: Rattus norvegicus
Source: Enrichr library Drug Perturbations from GEO
Set type: genes differentially expressed after treatment with a drug or compound
Resource: http://www.ncbi.nlm.nih.gov/geo/

Up-regulated or higher (305):
Abhd14b, Acaa2, Acadm, Aco1, Acot1, Adm, Adrb2, Ak3, Alas1, Aldh1a1, Aldh1a7, Anp32a, Apoe, Aqp5, Arg1, Arl11, Arpp21, Ate1, Atf3, Atp1b3, Aurkaip1, B2m, B3galt5, B4galnt1, Bcl7b,
Bmp3, Bmp7, Bpnt1, Btd, Btg2, C3, C4b, C4bpa, Cadps2, Ca5b, Casq1, Cav1, Cbx1, Ccl20, Ccl5, Ccn1, Ccnl1, Cd200, Cd82, Cdc42ep3, Ceacam1, Ces1d, Cga, Chat, Chia,
Cirbp, Cited2, Clta, Cnr1, Comt, Cox5a, Cpq, Csf1r, Cst8, Ctnnd2, Ctsd, Ctss, Cttnbp2, Cx3cl1, Cyp17a1, Cyp2a1, Cyp2a3, Cyp2b1, Cyp2b15, Cyp2b2, Cyp2c12, Cyp2f4, Cyp2j3, Cyp4a8, Cyp4f1,
Cyp7b1, Dab2, Ddah1, Ddit3, Ddrgk1, Ddt, Decr1, Dnah8, Dnajb1, Dnajc1, Dpp4, Drd5, Dtd2, Dusp6, Dynll1, Efemp1, Egr1, Egr2, Enpp2, Ercc8, Etfdh, Fasn, Fgd4, Fgf10, Fgg,
Fis1, Fn3k, Fos, Fth1, Gclc, Gda, Gdnf, Ggcx, Ginm1, Gjb4, Glul, Golga2, Gpt, Gpx1, Gpx2, Grina, Grm5, Prr4, Gstm1, Gstm5, Gstt2, H2AFX, Hbb-b1, Hes1,
Hibadh, Hprt1, Hsd11b1, Hspa1a, Hspa2, Hspa8, Hspb1, Htr1d, Id2, Ier3, Ifitm3, Ift46, Igfals, Igha, Igkv28, Il18, Il33, Il6, Impa1, Irf1, Isl1, Itga7, Itm2b, Ivns1abp, Jun,
Jund, Kank2, Kcnn2, Kcnq1, Kif6, Klf4, Klf9, Klk1, Krt4, L3hypdh, Lama3, Lcn2, Hbbl1, Travl-ps2, LOC100363106, LOC100363434, LOC100363671, LOC103691092, LOC100365195, Lypd8l1, Gpr15lg, LOC499182, LOC500159, LOC500164, LOC501503,
Igkvl5, Ndufs6, LOC683399, Zfp106, LOC690275, Lpl, Ly6al, Ly6c, Ly6i, Map4k4, Mapk10, Mark3, Med6, Mfsd6, Mgst2, Mif, Mmp16, Mmp3, Mpc1, mt-Atp6, mt-Co2, mt-Cytb, mt-Nd1, mt-Nd2, mt-Nd4,
mt-Nd5, Mycbp2, Nat1, Ndufa5, Ndufa8, Ndufs1, Ndufs5, Ndufv3, Nek9, Neurod1, Nfkbia, Nr4a1, Nr5a2, Nrdc, Nxph3, Or7a38c, Or9s23b, Or1e16d, Or1e31, Olr1500, Or2b2, Or10al4c, Or7d11b-ps1, Oprpn, Oxsr1,
Padi4, Pawr, Pdzd4, Per2, Pex2, Phf12, Pigr, Pip, Pip5k1c, Pla2g1b, Pla2g4a, Pnpo, Polr2a, Ppara, Prdx6, Prkab1, Prrx1, Psma6, Psmb8, Ptk2, Pygm, Pzp2, Rabac1, Rag1, Rbl2,
Rgcc, Rpl8l1, RGD1564318, Rhob, RT1-Da, RT1-DMb, RT1-DOb, S100a9, S100g, Scnn1a, Scnn1b, Sdha, Sec14l3, Sec62, Sel1l, Serinc1, Serpina3c, Slc15a2, Slc37a1, Slc6a20a, Sert1, Slco1a5, Slco2a1, Slfn2, Smarca2,
Socs2, Spock2, Srsf3, Sult1a1, Sult1c3, Synpo, Tbc1d2b, Tc2n, Tcn2, Teddm1a, Tesc, Tfrc, Tgfa, Tgfb2, Tnf, Tns3, Trh, Trim54, Tsc22d1, Tspan3, Ubb, Ubc, UGT2B17, Use1, Vim,
Xdh, Zfp36, Zfp36l1, Zfp386, Zfp64, Zfp148

Down-regulated or lower (294):
Acadvl, Actg1, Actn4, Adam6, Adap1, Adar, Adh7, Aftph, Ago2, Ahnak, Anxa2, Anxa3, Apoc1, App, Aqp8, Areg, Arf1, Asf1b, Aspn, Atp5f1a, Atp6v1b2, Bcar1, Bcl2l13, Bfsp1, Bin1,
Bpifb3, Brap, Bud13, C1s, C4bpb, Calb1, Calcb, Calu, Cbr1, Ccl2, Ccl4, Ccr1, Cdc20, Cdh6, Cenpw, Chka, Chp1, Chrnb3, Ciapin1, Cish, Clec10a, Clu, Cnn3, Col12a1, Col1a1,
Col1a2, Col3a1, Col5a2, Col9a1, Cox4i2, Cox7a2, Cpd, Crip2, Cs, Csrp1, Cul2, Cxcl14, Cxcl6, Cyc1, Dact2, Dkc1, Dlg3, Dlk1, Doc2a, Doc2b, Drgx, Dync1li1, E2f5, Edn1, Eef2,
Efna1, Eif2s1, Eif3b, Eif4e, Eln, Emp1, Epcam, Errfi1, Ets1, Exosc9, F2r, F2rl1, F3, Fam234a, Fbxo22, Fkbp11, Fosl1, Foxa2, Foxs1, Frk, Gabrp, Gap43, Gcgr, Gja1, Glmn,
Gls, Gm2a, Gnb2, Golga1, Got1, Gp2, Gsk3b, Gzmc, Hif1a, Hivep2, Hmga1, Hmox1, HNRNPA3-PS1, Hnrnpm, Hnrnpu, Hsd17b8, Hspg2, Ier5, Ifngr1, Il1b, Il1rn, Insig1, Ipo7, Irf8, Irs1,
Itga1, Itih3, Itpka, Kcnj14, Kcnj6, Kcnk5, Kdr, Klk6, L3mbtl3, Lalba, Lcat, Ldlr, Gon7, LOC100359800, LOC100365094, Dnaaf8, LOC685305, Lrfn4, Ltbp1, Lxn, Lyz2, Mafk, Map2k6, Marchf8, Mbnl2,
Mboat7, Mbp, Mc5r, Mcpt3, Mcpt8l3, Mcpt9, Mfge8, Mgat1, Mrps14, Mrto4, Msmo1, Msn, mt-Nd6, Mvd, Myh6, Myh7, Myl6b, Naa15, Nacc1, Ncs1, Nell2, Nfya, Ninj1, Nkx2-1, Nkx2-5,
Nln, Nmt1, Nop58, Notch2, Npepps, Npm1, Nr1h3, Nr5a1, Nthl1, Nucleolin, Nup54, P2ry2, Nupr1, Pafah1b1, Pdk4, Pdlim4, Pdlim5, Pdpk1, Pdpn, Pelo, Pgk1, Phgdh, Pik3r3, Plaat5, Plau,
Plaur, Plekhm2, Pls3, Ppp1cb, Ppp1r13l, Prf1, Prickle2, Prkar1a, Prnp, Prps1, Prss22, Prss8, Psmc4, Ptms, Ptp4a2, Ptpn1, Ptpn5, Ptprj, Ptpro, Pts, Pvr, Rab7a, Rab8b, Rad18, Ralgapa1,
Rbm24, Rbpj, Rev1, Rftn2, Bkgd, Rgs12, Rhoa, Rhoc, Rnase4, Rnh1, Rpl17-ps1, Rpl3l, Rtcb, S100a10, Scd, Scn5a, Sec22a, Sfpq, Sftpd, Shb, Shisa4, Sik2, Slc10a2, Slc12a1, Slc15a4,
Slc25a3, Slc29a1, Slc3a2, HIAT1, Slit3, Smim12, Sparc, Spp1, Sqle, Srsf11, Ss18, Star, Stk24, Strn3, Sts, Svbp, Svs5, Syne1, Syt10, Tagln, Tars1, Tcp11l2, Tgfb1, Thy1, Tjp2,
Tmbim6, Tmem53, Tnxb, Tpm4, Trib3, Ttc36, Txnl1, Txnrd1, Uaca, Ubald1, Ube2g2, Ube2m, Uck2, Ugt1a2, Upb1, Vcp, Ywhaz, Zfp354a, Zfp775

Gene set: ethanol 702 rat GSE55243 sample 3107
Study: GSE55243
